Gene set: SPB02303
Species: Homo sapiens
Database: Enrichr library LINCS L1000 Chem Pert Consensus Sigs
Set type: genes differentially expressed after treatment with a drug or compound
Resource: https://maayanlab.cloud/sigcom-lincs/#/Download

Up-regulated or higher (246):
ABCC3, ACKR3, ACTC1, ADAMDEC1, ADM, ADORA2B, AGAP1, AGR2, AK4, AKR1C3, ALB, ALDH2, ALDOA, ALDOC, ANG, ANGPTL4, ANKZF1, AOC1, APOB, ASNS, ASPH, ATF4, ATP13A3, ATP1B1, AUTS2,
BCL3, BHLHE40, BMP2, BNIP3, BNIP3L, BTBD3, CA12, CA4, CA9, CBS, CCL20, CCND2, CCNG2, CD151, CD38, CDK6, CDKN1A, CERS6, COL4A3, CP, CSRP2, CST3, CST7, CTSZ, CXCL13,
CXCL8, CYFIP2, DDIT4, DHRS3, DHX32, DNAJB2, DPYSL4, DSP, EFHD2, EGLN1, EGLN3, ENO2, EPB41L4B, EPHA3, EPS8L2, EPS8L3, ERBB2, ERO1A, ETHE1, F3, FABP7, FAM162A, FBN2, FEZ1, FLG,
FLNB, FOXA2, FOXG1, FSD1, FXYD3, GAD1, GADD45B, GALNT12, GLRX, GLS, GNLY, GOLGA8A, GPI, GPRC5A, GPX1, GSDME, GZMB, HBEGF, HERPUD1, HILPDA, HK2, HOXB6, HSD17B2, IFRD1, IGFBP3,
IL32, INSIG2, ITPK1, KAT6B, KDM3A, KDM6A, KLF10, KRT18, KRT7, KRT8, LARP6, LASP1, LGALS8, MAMLD1, MAP2K1, MET, MGAM, MICU2, MT1E, MT1G, MT1M, MT2A, MTHFD2, MUC5AC, MUC5B,
MXI1, MXRA7, MYO5C, MYRF, NAMPT, NARF, NDRG1, NFIL3, NR2F6, NTS, ORM1, OXSR1, P4HA1, P4HA2, PADI2, PAX6, PCK2, PCLAF, PCNA, PDE4D, PDGFA, PDK1, PFKFB3, PFKL, PFKP,
PFN2, PGAM1, PGK1, PGM1, PHGDH, PKM, PLAGL1, PLAUR, PLCB4, PLCE1, PLK2, PLOD2, PLS3, PNMA2, POLR2H, POPDC3, PPFIA4, PPP1R13L, PPP2R5E, PRDX4, PRF1, PROM1, PSAT1, PSMD2, PTPN2,
PTPRM, PTTG1IP, RAB20, RALGDS, RCN1, RIOK3, RNMT, S100A6, S100P, SATB2, SCD, SEMA3C, SERPINA1, SERPINB1, SERPINB7, SH3GL3, SHB, SIK1, SINHCAF, SIRT3, SLC16A1, SLC1A1, SLC25A36, SLC26A3, SLC2A1,
SLC2A3, SLC30A1, SLC38A1, SLC4A4, SLC6A8, SLC7A1, SLC7A5, SLCO4A1, SMYD2, SNX7, SPAG4, SPATS2L, STC1, STC2, STK26, TES, TF, TFF1, TFF2, TFF3, TFRC, TGFA, TGFBI, TGIF1, TGM2,
TMC5, TMEM123, TMEM14A, TNFRSF10B, TNIP1, TNNC1, TNS3, TOX3, TRAF5, TRIB3, TSC22D1, TSPAN13, TSPAN6, TWF1, TXNL4B, TYMS, VEGFA, VLDLR, XBP1, YEATS2, YWHAE

Down-regulated or lower (246):
A2M, ACP5, ACSM3, ADGRG6, ADH1B, ADIRF, AEBP1, ALOX5, AMMECR1, ANKRD46, AOC3, AQP1, AQP3, ARHGDIB, ARHGEF40, ARMCX1, ASCL1, ASF1A, ATF7IP, ATP10D, ATP1A1, ATP2B2, ATP5F1E, ATP5MC2, ATP5ME,
ATP6V0A4, ATP6V0B, ATP6V1B1, ATP6V1C1, AURKA, AURKAIP1, BANP, BCAP31, BEX3, BEX4, BTK, C1R, C7, CALML3, CAST, CCNF, CCT6A, CD74, CD93, CENPE, CFI, CHL1, CHST1, CLEC11A, COLEC12,
COPS5, COQ8A, COX6C, CPB1, CPE, CRABP2, CRISP3, CSRP1, CX3CR1, CYCS, CYP4B1, CYP51A1, DAB2, DACH1, DEFB1, DNAJA1, DNAJA3, DNAJB1, DNAJC12, DOCK10, DYRK3, E2F8, ECM1, EIF1AY, EIF3J,
EMILIN1, ENG, EPCAM, ERAP1, ERGIC2, FABP4, FAM117A, FMO1, FXYD2, GASK1B, GCDH, GGCT, GMFG, GPAA1, GPNMB, GREB1, GUCY1A1, GUCY1B1, HBB, HMGCS1, HSPA1A, HSPA2, HSPA4, HSPA6, HSPA8,
HSPH1, HTATIP2, ID4, IFI16, IGF1, IL1R1, IL6R, INSIG1, ITPR2, JRKL, KCNN2, KCNS3, KDM5D, KLF2, KLHL21, KLK10, KLK6, KLK7, KLK8, KPNA2, KRT13, LAPTM5, LEF1, LSM5, LYRM2,
MAOB, MAP3K5, MAP7, MARCKS, MCOLN1, MEIS1, MEIS2, MGP, MMP1, MMP7, MNS1, MORC2, MPC1, MRPL20, MTUS1, NADK, NAGK, NAXD, NCALD, NDRG2, NEFH, NEFM, NEU1, NMI, NOAZFP,
NOSIP, NPL, NR2F2, NR4A2, NUP85, OGDH, OGN, OLFM1, OLFM4, PALMD, PBK, PCOLCE, PCP4, PCSK1, PDGFRL, PEG3, PELI1, PLA2G2A, PLA2G4A, PLK1, PLN, PLXDC1, POLR2K, POLR3B, PON3,
PPP1R13B, PPP2R3C, PPP3CA, PPT1, PRAME, PRKAR2B, PRPF4, PSMD12, PURA, QTRT1, RAD9A, RANBP6, RASA4, REEP1, RGCC, RGS5, RNASE1, RNASE6, RRS1, S100A8, SCG2, SCUBE2, SEC62, SERINC5, SFRP4,
SFTPA2, SKAP2, SLC34A2, SLC38A6, SLCO3A1, SLPI, SNRPF, SORL1, SPARCL1, SPON1, SPON2, SPTSSA, SQLE, SRGN, ST6GALNAC5, STAB1, STAR, STK10, SUSD4, TACC3, TACSTD2, TAF9B, TBXAS1, TDO2, TFPI2,
TGFBR3, TLE4, TMT1A, TRIM14, TRMT1L, TRPV2, TSLIG3A, TSPAN7, TSPYL5, TUBA1A, TUBGCP3, UQCRB, UQCRH, VCL, VPS28, VTCN1, WDR91, WLS, WT1, ZSCAN31, ZW10
